Gene set: TAK-901_A-172
Species: Homo sapiens
Database: Harmonizome dataset Tahoe Therapeutics Tahoe 100M Perturbation Atlas
Description: TAK-901 perturbation in A-172 cell line (Tahoe Therapeutics)
Set type: drug perturbation
Association: gene-drug perturbation associations by differential expression of gene following drug perturbation
Measurement: gene expression by RNA-seq

Increased expression (100):
- KCNMA1 (potassium calcium-activated channel subfamily M alpha 1)
- SPARC (secreted protein acidic and cysteine rich)
- TRIO (trio Rho guanine nucleotide exchange factor)
- RUNX1 (RUNX family transcription factor 1)
- FTH1 (ferritin heavy chain 1)
- HSP90AB1 (heat shock protein 90 alpha family class B member 1)
- FNDC3B (fibronectin type III domain containing 3B)
- ABCA1 (ATP binding cassette subfamily A member 1)
- DCBLD2 (discoidin, CUB and LCCL domain containing 2)
- SRRM2 (serine/arginine repetitive matrix 2)
- SQSTM1 (sequestosome 1)
- MYH9 (myosin heavy chain 9)
- MDM2 (MDM2 proto-oncogene)
- PRRC2C (proline rich coiled-coil 2C)
- FLNB (filamin B)
- SPTBN1 (spectrin beta, non-erythrocytic 1)
- NDRG1 (N-myc downstream regulated 1)
- GAPDH (glyceraldehyde-3-phosphate dehydrogenase)
- TPM3 (tropomyosin 3)
- GBE1 (1,4-alpha-glucan branching enzyme 1)
- EEF2 (eukaryotic translation elongation factor 2)
- RPS6 (ribosomal protein S6)
- DST (dystonin)
- HIVEP2 (HIVEP zinc finger 2)
- RHOBTB3 (Rho related BTB domain containing 3)
- SON (SON DNA and RNA binding protein)
- P4HB (prolyl 4-hydroxylase subunit beta)
- HSP90AA1 (heat shock protein 90 alpha family class A member 1)
- RPS3 (ribosomal protein S3)
- PLOD2 (procollagen-lysine,2-oxoglutarate 5-dioxygenase 2)
- ZNF292 (zinc finger protein 292)
- LOXL2 (lysyl oxidase like 2)
- AHNAK (AHNAK nucleoprotein)
- CD44 (CD44 molecule (IN blood group))
- CRIM1 (cysteine rich transmembrane BMP regulator 1)
- SBF2 (SET binding factor 2)
- SETD5 (SET domain containing 5)
- PALM2AKAP2 (PALM2 and AKAP2 fusion)
- NEK7 (NIMA related kinase 7)
- PABPC1 (poly(A) binding protein cytoplasmic 1)
- APP (amyloid beta precursor protein)
- MSN (moesin)
- PTK2 (protein tyrosine kinase 2)
- VEGFA (vascular endothelial growth factor A)
- PTPN14 (protein tyrosine phosphatase non-receptor type 14)
- ABL2 (ABL proto-oncogene 2, non-receptor tyrosine kinase)
- ELL2 (elongation factor for RNA polymerase II 2)
- TLE4 (TLE family member 4, transcriptional corepressor)
- GOLGA4 (golgin A4)
- HDAC9 (histone deacetylase 9)
- ANKRD11 (ankyrin repeat domain 11)
- SMG1 (SMG1 nonsense mediated mRNA decay associated PI3K related kinase)
- EGFR (epidermal growth factor receptor)
- USP34 (ubiquitin specific peptidase 34)
- HSP90B1 (heat shock protein 90 beta family member 1)
- GPC6 (glypican 6)
- BNIP3L (BCL2 interacting protein 3 like)
- RBM25 (RNA binding motif protein 25)
- PDIA3 (protein disulfide isomerase family A member 3)
- HELZ (helicase with zinc finger)
- HNRNPH1 (heterogeneous nuclear ribonucleoprotein H1)
- BIRC6 (baculoviral IAP repeat containing 6)
- ASH1L (ASH1 like histone lysine methyltransferase)
- ERBIN (erbb2 interacting protein)
- CALR (calreticulin)
- SET (SET nuclear proto-oncogene)
- MBNL2 (muscleblind like splicing regulator 2)
- SEMA3C (semaphorin 3C)
- CENPF (centromere protein F)
- RND3 (Rho family GTPase 3)
- NAV2 (neuron navigator 2)
- TPM4 (tropomyosin 4)
- PKM (pyruvate kinase M1/2)
- HERC4 (HECT and RLD domain containing E3 ubiquitin protein ligase 4)
- ITGB1 (integrin subunit beta 1)
- GADD45B (growth arrest and DNA damage inducible beta)
- YWHAG (tyrosine 3-monooxygenase/tryptophan 5-monooxygenase activation protein gamma)
- PDIA6 (protein disulfide isomerase family A member 6)
- SPTAN1 (spectrin alpha, non-erythrocytic 1)
- PICALM (phosphatidylinositol binding clathrin assembly protein)
- JMJD1C (jumonji domain containing 1C)
- AKAP9 (A-kinase anchoring protein 9)
- RNF145 (ring finger protein 145)
- ZNF638 (zinc finger protein 638)
- MEIS2 (Meis homeobox 2)
- AGAP1 (ArfGAP with GTPase domain, ankyrin repeat and PH domain 1)
- ANXA1 (annexin A1)
- POLR2A (RNA polymerase II subunit A)
- RPS12 (ribosomal protein S12)
- STAT3 (signal transducer and activator of transcription 3)
- SEPTIN9 (septin 9)
- FLNA (filamin A)
- ARRDC3 (arrestin domain containing 3)
- POTEF (POTE ankyrin domain family member F)
- MATR3 (matrin 3)
- DNAJC5 (DnaJ heat shock protein family (Hsp40) member C5)
- OGA (O-GlcNAcase)
- RACK1 (receptor for activated C kinase 1)
- KMT2E (lysine methyltransferase 2E (inactive))
- AFF4 (ALF transcription elongation factor 4)

Decreased expression (100):
VIM, LOX, PLAT, TMSB10, ADAMTS6, FN1, ZC3HAV1, IFIT2, IGFBP3, PRSS23, HSPA5, PODXL, ABI3BP, KCNQ5, SAMD9, S100A6, HLA-B, SUCNR1, DIRAS3, IFIT3, RSAD2, RIGI, LMNA, CAVIN1, CACNA2D3,
MX2, SLC38A1, MT1X, S100A4, TAGLN2, THBS2, IFIH1, HLA-C, CDC42EP3, LRRC17, SORBS2, COL1A2, KRT81, IFI16, OASL, COL3A1, SH3KBP1, SEMA5A, NUAK2, PGK1, IFI6, NUCKS1, IFITM1, CKAP4, SERPINB6,
COL1A1, CSTB, COL5A1, IL7R, ISG15, TNFAIP3, TUBB4B, DGKG, GNAS, RPS6KC1, PARP14, NPR2, MYL12B, MARCKS, S100A10, SAMD9L, HIVEP3, HLA-E, IGFBP6, ZBTB20, DDX60, SMC4, TMEM263, PMAIP1, WARS1,
FNDC3A, SAR1A, TUBA1C, ITGA2, CD59, TMEM158, SPAG9, DYNLT1, P4HA2, FBN1, MAP4K4, STAT1, ITPRIPL2, NAV1, CCND1, TM4SF1, MYADM, IFI27, PLXNA2, PLAUR, ZNF217, KPNB1, DKK1, CD55, H3-3B
